Gene set: GPATCH8
Species: Homo sapiens
Database: Harmonizome dataset CM4AI KOLF21J CRISPRi Gene Perturbation Atlas
Description: G patch domain containing 8. The protein encoded by this gene contains an RNA-processing domain, a zinc finger domain, a lysine-rich region and a serine-rich region. A mutation in the serine-rich region of the protein is thought to be associated with hyperuricemia (PMID: 21594610). Alternative splicing results in multiple transcript variants encoding different isoforms. [provided by RefSeq, Feb 2015] (NCBI Entrez Gene Database, 23131)
Set type: gene perturbation
Association: gene-gene perturbation associations by differential expression of gene A following perturbation of gene B
Measurement: gene expression by RNA-seq

Increased expression (292):
FNDC7, PABPC1L2B, GNAT2, RPL3L, TDRD9, TMEM217, RGPD3, KCNIP3, GPR83, OR6A2, ACVRL1, OCSTAMP, PCDH8, GSG1, TLX2, ALG10B, FAM86B2, CIITA, MID2, C11orf86, FBLN7, VCX3B, BLNK, TRPV3, SAMD11,
NUDT17, LTB, CSNK2A3, LOC105378220, HIC1, ARHGEF26, NWD2, ZNF804A, GATA3, CAMK1G, FGF9, CMKLR1, PRSS21, AIPL1, CPLX3, COL15A1, SYT15, BRICD5, MRO, CRYGS, ATOH7, ADH6, CHD5, CSAG3, MYO16,
SLC22A1, PRSS27, PRR19, UPK3A, MAP3K7CL, SLC5A7, FGD2, PROKR1, JAG2, ZNF492, TNFSF13B, A4GALT, PI15, ADGRE3, ACTG2, SLC6A3, SLC6A4, GJA9, FOXL1, TSSK6, SMTNL1, TMEM229A, PDE6C, RASL10A, NAPSA,
PCDHA2, HTR6, OR1F1, TNFRSF18, FAM78A, TOMM20L, MYBPC1, IL5RA, UMOD, TINCR, CCL5, GJB1, UCP3, PDE7B, TBX3, C1QTNF7, HES3, ZAN, SERPINA12, OR52A5, PLIN4, IL6, AKR1C2, TRIM15, C1orf116,
NDST4, PCDHB7, MIA, TM4SF1, COL8A2, RASGRF1, ROPN1L, NFIX, SULT2A1, TRADD, HTR1E, TRIM58, FAM237B, RANBP3L, CCDC27, TBXA2R, MROH7, PRM1, TBC1D10C, DNAJC12, RAB40A, KY, RNF112, GABRB1, LCT,
CERKL, GNGT2, GRK7, PIH1D2, CRYBB3, IL1A, TEX19, GBA1, CTSF, SLC25A34, GFY, C1orf232, ERVV-2, CDC42EP1, HLA-DMB, GBX2, DNAAF19, GJC2, LRRC24, OTOP2, GNG5B, SCARF1, NFILZ, SFRP5, FBXO40,
MEIOSIN, TMEM225B, CFAP299, LY96, TMEM272, OR52P1, RIIAD1, RBP4, TMEM40, TGM4, GABRG1, PIRT, SLC51B, PPY, CD86, AQP1, MLC1, IGSF22, DEFB134, MMEL1, RASD1, KRTAP13-4, CD33, DBH, IRX3,
PSTPIP1, C5orf46, NLRP7, IL17D, CLNK, SERPINC1, ALG13, CHRM4, TMPRSS4, ZNF471, DNAJB13, RORC, OR8H1, DUSP9, ADGRG3, MGAM, CPO, DCAF12L2, FNDC1, GNA15, ZMYND12, CSPG4, FOSB, POTEJ, FITM1,
ACTR3C, PTGDR, LMNTD2, TAF9B, DNAAF1, DMTN, IL12A, KRTAP5-11, CD24, KREMEN2, JARID2, ICOSLG, FZD3, GGT1, TCP1, TERF1, POP7, PTDSS2, EAF1, FEN1, UQCC5, RAB40B, FAM229A, PAG1, NPM3,
CTXN1, FSBP, TOMM22, TIMM17B, DOC2B, LYST, CDK20, TMEM128, TUT1, SH2D4B, SLC5A11, ZNF554, WDR4, SOX4, MT1X, WDR83OS, CYP2S1, TMEM267, ACIN1, ADCK5, GLB1L2, VIRMA, NAPG, NT5C3B, DHDDS,
TMA7, IRS2, EIF3A, TRMT6, TSEN34, BTF3, ZRSR2, TAFA5, ST7, NPTX1, SOWAHD, EFNB1, CRIPTO3, CHRNA9, CATSPERQ, UCMA, RBPJ, MLLT11, CHGB, SLC5A12, POU2F3, RENBP, ZNF740, PDGFRL, SRSF8,
KCNK10, NKX3-1, FAM217B, GLA, RASL11B, POR, MEX3C, DGKQ, NUDT7, PTMA, PIGG, SLC45A4, MRTO4, INPP1, CYB5R3, ABHD17A, CHAMP1

Decreased expression (137):
FOXJ1, PIK3C2G, PAQR6, ZFP57, CD1D, EQTN, TNFRSF13C, PAMR1, CSRP1, NLRC5, STKLD1, MFSD6L, EHD2, ECSCR, BLOC1S3, LRRIQ1, NPR2, C16orf89, RDH16, ZFC3H1, LPA, FAM90A1, GSTM3, SLC25A46, DNAH2,
SMOC1, FAM222A, ANKRD65, ACP5, PLB1, HIVEP2, ZNF419, PHETA1, SP140L, POU2AF3, METTL27, IFT70A, OR52N2, RAD9B, CFD, SP140, ARL9, CCDC13, BBOX1, IL15RA, KBTBD3, PCDHA5, ISM2, C1orf53, SCUBE2,
PLD6, TSGA10IP, FAM89B, FSTL1, SIX5, SPA17, CLGN, RCAN3, H2AC16, BCAM, DDX54, ST8SIA3, FAM168A, RECQL5, COMMD8, RGS7, GCSH, DIS3L2, CHRNE, WLS, ZNF236, PRRG3, POLR1F, POLE, ASTN1,
CAMSAP1, DDB2, SFRP1, TFAM, NME4, CBX1, INSYN2A, KAT2B, MAP6, PYCARD, VEZT, ANXA4, FRYL, DPPA5, RUMY2, OTOG, GSTM4, TMEM121B, ZNF571, BSDC1, TCF20, SH3PXD2A, RIC1, CDK14, FMR1,
ZNF707, SGPP1, DCLRE1A, FBXW11, PAFAH1B1, NDUFAF3, GPATCH8, PTPRJ, SAXO6, FKBPL, ELN, ENPP4, VIL1, ADGRA2, BLMH, COPS8, STAG3, MMP9, SPRYD7, HLA-DRA, ARHGEF17, GLCE, LARS1, LRRFIP1, MTA2,
ZFYVE26, FGGY, ZNF90, ACOT13, SPAST, PDK3, GPC6, TPP1, MAP1S, TMLHE, DPF1, SORBS1
